Gene set: CCNF
Organism: Homo sapiens
Source: Harmonizome dataset CM4AI KOLF21J CRISPRi Gene Perturbation Atlas
Set type: gene perturbation
Association: gene-gene perturbation associations by differential expression of gene A following perturbation of gene B
Measurement: gene expression by RNA-seq
cyclin F. This gene encodes a member of the cyclin family. Cyclins are important regulators of cell cycle transitions through their ability to bind and activate cyclin-dependent protein kinases. This member also belongs to the F-box protein family which is characterized by an approximately 40 amino acid motif, the F-box. The F-box proteins constitute one of the four subunits of the ubiquitin protein ligase complex called SCFs (SKP1-cullin-F-box), which function in phosphorylation-dependent ubiquitination. The F-box proteins are divided into 3 classes: Fbws containing WD-40 domains, Fbls containing leucine-rich repeats, and Fbxs containing either different protein-protein interaction modules or no recognizable motifs. The protein encoded by this gene belongs to the Fbxs class and it was one of the first proteins in which the F-box motif was identified. [provided by RefSeq, Jul 2008] (NCBI Entrez Gene Database, 899)

Increased expression (254):
ECT2L, AVPR1B, SPINT4, CA9, CXCL2, FNDC7, CYP2C18, SP6, CPA3, PXDC1, ASIC4, MT1M, EPPIN, PON1, OVOL1, ZFP57, CFAP144, NOTO, STING1, OTP, ABHD1, CFAP73, TRPC5OS, GPR149, RHEX,
H4C2, SLA, CMTM2, GRIN2C, PCDHB8, ARHGDIG, CRYGA, UGT1A8, HNF4A, FAM187B, PDE6C, GALR3, MUC6, PPBP, TMC3, WNT9B, SPAM1, LRRC56, PARP3, HTR6, PLEK, DPEP2, B3GNT3, NOTUM, ACVRL1,
TMEM71, LRRC10B, TMEM217, CLEC5A, OR51L1, CRH, ATP8B4, TRPV5, GIMAP8, RCSD1, SPDYE4, CSH2, GJB3, MUC5B, UCP1, TNNI2, CEP295NL, FAM229A, NPIPB9, AANAT, CD300LF, PNLIPRP1, CXCL13, HEY1, FRG2C,
KRT86, FIMP1, FMO2, PKD2L1, IRAG2, CAVIN2, DERPC, CIMIP7, THSD8, NHERF4, LY6L, EZHIP, ACP4, MPIG6B, FLACC1, CALHM5, DEPP1, TTR, MAGIX, TBX10, IDO2, ZSWIM2, THPO, ITK, PTGDR2,
MAGEB6, TUBA3D, PTPRH, PCDHA1, CD300E, IL6, AWAT1, ARMS2, ABO, ARL14EPL, PARVG, TUBA4B, CNTN3, LRRC70, ADPRH, SAA2, SAA4, GSC, PLCXD3, KCNH3, TBC1D21, AGO2, CALML6, FIGLA, ZMYND10,
HTR1B, ZCCHC18, KRT15, POU3F2, USP17L2, POTEI, DISP2, PIK3R6, CYP2W1, CLCA1, CLCA2, GLT6D1, FGF10, C17orf107, TBPL2, P2RX7, ENTPD8, ZNF703, NLRC4, GOLGA6B, RAD51AP2, SYNE3, ZDHHC11B, ANKRD63, DNAJB13,
TMEM132D, MUC16, OR9Q1, PCDH12, LYPD1, MBOAT4, CHI3L2, VAX1, GSDMA, VWA3A, CAMK2A, SMPD1, KIF12, HLA-G, ESPNL, ZC3H11B, IRX1, GALP, FXYD2, IL25, LHX1, LHX6, DKK1, STAP1, FAM9C,
OR56A5, PPP1R3G, TTC22, ITIH6, GGN, MYOZ2, HIGD2B, SDSL, TRAF3IP3, TMEM215, SLX1A, SLC6A20, TGM4, AKR7A3, CTSW, OR51I2, TMPRSS15, SLC34A1, EFCAB12, PADI4, CTNNA3, KLHL22, CENPF, STARD5, INSL6,
DEPDC1, CNGA4, CYB561D2, SHLD3, HS6ST2, TAF4B, KRT8, APOA1, CXCL14, RP2, WBP2NL, ECM2, SLC35F1, LPAR1, UQCC1, MPP7, GALNT1, TEKTIP1, GET3, NSMCE3, FEM1B, ATP6V0A1, SRP19, CTSV, BUB3,
WDR31, CKAP5, GCNT1, DERL3, RASSF6, ARHGAP6, RNASEH2A, ARL6, BAZ1A, FMO5, DHX34, ANKS1B, ZNF518B, SOCS6, RLIG1, ARHGAP31, THAP1, PKIB, TDRD3, GTSE1, MACROH2A2, CFLAR, DIRAS1, ALPK3, CDH11,
LANCL1, GPATCH3, ING1, MAN1C1

Decreased expression (130):
- BCHE (butyrylcholinesterase)
- INSC (INSC spindle orientation adaptor protein)
- C16orf86 (chromosome 16 open reading frame 86)
- C2orf81 (chromosome 2 open reading frame 81)
- ATG9B (autophagy related 9B)
- SHISA3 (shisa family member 3)
- DCST2 (DC-STAMP domain containing 2)
- PRDX4 (peroxiredoxin 4)
- ZNF322 (zinc finger protein 322)
- UPB1 (beta-ureidopropionase 1)
- INPP5D (inositol polyphosphate-5-phosphatase D)
- SMPDL3A (sphingomyelin phosphodiesterase acid like 3A)
- RTN4RL1 (reticulon 4 receptor like 1)
- BCAS1 (brain enriched myelin associated protein 1)
- C6orf52 (chromosome 6 open reading frame 52)
- PAQR6 (progestin and adipoQ receptor family member 6)
- RPA4 (replication protein A4)
- SPTB (spectrin beta, erythrocytic)
- GPR75 (G protein-coupled receptor 75)
- SLC5A11 (solute carrier family 5 member 11)
- HGF (hepatocyte growth factor)
- TRPV3 (transient receptor potential cation channel subfamily V member 3)
- ADAMTSL2 (ADAMTS like 2)
- SNPH (syntaphilin)
- RGPD8 (RANBP2 like and GRIP domain containing 8)
- RGPD1 (RANBP2 like and GRIP domain containing 1)
- PGAM2 (phosphoglycerate mutase 2)
- SLC16A11 (solute carrier family 16 member 11)
- NPPC (natriuretic peptide C)
- NECAB2 (N-terminal EF-hand calcium binding protein 2)
- CIART (circadian associated repressor of transcription)
- CRLF2 (cytokine receptor like factor 2)
- PTPRR (protein tyrosine phosphatase receptor type R)
- MYOT (myotilin)
- RIPPLY2 (ripply transcriptional repressor 2)
- MYOCOS (myocilin opposite strand)
- CCDC121 (coiled-coil domain containing 121)
- USP7 (ubiquitin specific peptidase 7)
- RHBDL1 (rhomboid like 1)
- KLK5 (kallikrein related peptidase 5)
- INSM1 (INSM transcriptional repressor 1)
- TPTE2 (transmembrane phosphoinositide 3-phosphatase and tensin homolog 2)
- PLEKHA2 (pleckstrin homology domain containing A2)
- ANO3 (anoctamin 3)
- FAIM2 (Fas apoptotic inhibitory molecule 2)
- CITED1 (Cbp/p300 interacting transactivator with ED-rich tail 1)
- OR2A12 (olfactory receptor family 2 subfamily A member 12)
- SERPINA5 (serpin family A member 5)
- CPHXL2 (cytoplasmic polyadenylated homeobox like 2)
- ART3 (ADP-ribosyltransferase 3 (inactive))
- KLF4 (KLF transcription factor 4)
- PACC1 (proton activated chloride channel 1)
- SNRPG (small nuclear ribonucleoprotein polypeptide G)
- ZNF214 (zinc finger protein 214)
- LTBR (lymphotoxin beta receptor)
- ZC3H12A (zinc finger CCCH-type containing 12A)
- GINS3 (GINS complex subunit 3)
- ABCA3 (ATP binding cassette subfamily A member 3)
- GCNT2 (glucosaminyl (N-acetyl) transferase 2 (I blood group))
- KLHL15 (kelch like family member 15)
- CNPPD1 (cyclin Pas1/PHO80 domain containing 1)
- PSMC5 (proteasome 26S subunit, ATPase 5)
- CALCR (calcitonin receptor)
- INTS2 (integrator complex subunit 2)
- LEFTY2 (left-right determination factor 2)
- CDC25A (cell division cycle 25A)
- ANGPT4 (angiopoietin 4)
- TMEM139 (transmembrane protein 139)
- MEDAG (mesenteric estrogen dependent adipogenesis)
- GLIS2 (GLIS family zinc finger 2)
- SLC25A6 (solute carrier family 25 member 6)
- TRAF7 (TNF receptor associated factor 7)
- KPNA3 (karyopherin subunit alpha 3)
- EFHD1 (EF-hand domain family member D1)
- ARSJ (arylsulfatase family member J)
- HELZ2 (helicase with zinc finger 2)
- EIF2AK4 (eukaryotic translation initiation factor 2 alpha kinase 4)
- SFRP5 (secreted frizzled related protein 5)
- DNAH5 (dynein axonemal heavy chain 5)
- USP30 (ubiquitin specific peptidase 30)
- WDR83OS (WD repeat domain 83 opposite strand)
- DDX24 (DEAD-box helicase 24)
- CCNF (cyclin F)
- XRCC1 (X-ray repair cross complementing 1)
- H4C3 (H4 clustered histone 3)
- CDKN1A (cyclin dependent kinase inhibitor 1A)
- SRGAP1 (SLIT-ROBO Rho GTPase activating protein 1)
- GRK7 (G protein-coupled receptor kinase 7)
- PHLPP2 (PH domain and leucine rich repeat protein phosphatase 2)
- LARP1 (La ribonucleoprotein 1, translational regulator)
- FMN2 (formin 2)
- ABCB7 (ATP binding cassette subfamily B member 7)
- AFF2 (ALF transcription elongation factor 2)
- EVA1A (eva-1 homolog A, regulator of programmed cell death)
- OLFML2B (olfactomedin like 2B)
- ABCD1 (ATP binding cassette subfamily D member 1)
- ACTB (actin beta)
- GINS2 (GINS complex subunit 2)
- CHCHD3 (coiled-coil-helix-coiled-coil-helix domain containing 3)
- LRP3 (LDL receptor related protein 3)
- BMPER (BMP binding endothelial regulator)
- SLC25A22 (solute carrier family 25 member 22)
- FGFR1OP2 (FGFR1 oncogene partner 2)
- RPS7 (ribosomal protein S7)
- RAPGEF3 (Rap guanine nucleotide exchange factor 3)
- RPP30 (ribonuclease P/MRP subunit p30)
- POLRMT (RNA polymerase mitochondrial)
- RAF1 (Raf-1 proto-oncogene, serine/threonine kinase)
- COL27A1 (collagen type XXVII alpha 1 chain)
- RPL8 (ribosomal protein L8)
- AP4M1 (adaptor related protein complex 4 subunit mu 1)
- ZNF17 (zinc finger protein 17)
- CHCHD1 (coiled-coil-helix-coiled-coil-helix domain containing 1)
- RPS6KA2 (ribosomal protein S6 kinase A2)
- ICMT (isoprenylcysteine carboxyl methyltransferase)
- RPL19 (ribosomal protein L19)
- ZNF19 (zinc finger protein 19)
- SIRT2 (sirtuin 2)
- NBPF10 (NBPF member 10)
- SLC26A3 (solute carrier family 26 member 3)
- KCNJ12 (potassium inwardly rectifying channel subfamily J member 12)
- GNMT (glycine N-methyltransferase)
- INSIG1 (insulin induced gene 1)
- SLC30A8 (solute carrier family 30 member 8)
- KRTDAP (keratinocyte differentiation associated protein)
- PTPN11 (protein tyrosine phosphatase non-receptor type 11)
- ARAF (A-Raf proto-oncogene, serine/threonine kinase)
- DMKN (dermokine)
- ELOVL5 (ELOVL fatty acid elongase 5)
- CUX2 (cut like homeobox 2)
